Set: CPC009 HEPG2 6H-thiothixene-10.0
Species: Homo sapiens
Database: Enrichr library LINCS L1000 Chem Pert
Set type: genes differentially expressed after treatment with a drug or compound
Resource: https://clue.io/

Up-regulated or higher (104):
LMX1B, PARD3, TJAP1, VAMP2, DLGAP1, ATG13, PTPRC, PLK1, CREM, TRPM3, NEU2, IL17RC, DSG2, ETAA1, NPAS1, CEP76, EHD3, TPI1, HUS1, NAXD, NPAS2, TNFAIP8, BATF, APLNR, ABR,
INO80B, EPS15, TBC1D1, MEAK7, IL27RA, POLD4, ANXA2P2, CLPX, GUF1, P2RY2, PHKA1, NASP, PRPF8, ITIH4, DTNA, TM2D3, FGFR4, KDM4A, PPFIBP1, LMO4, FBXO9, SMYD3, MARS1, COCH, TMEM109,
CPA1, NTRK3, HAVCR1, CYCS, HUNK, GBE1, CLCN7, AJAP1, KIAA0319L, LOC145678, DNMT1, TGM2, FZD9, DECR2, TAOK2, LOC100507009, COL4A3, IFI44L, BRD3OS, DKFZP434A062, PROM1, CBFA2T2, PGAM1, PRR14, KATNA1,
CHRDL1, PSG3, NCAM1, TCP11L1, LOX, EHD2, ATP6V0A1, PATJ, ANXA2P1, ABI2, TCP10L, PPIA, NEUROG3, FRMPD1, CRK, CYP2E1, MACO1, RELB, RBPMS, UBAP2L, EDA, AAK1, KCNK15, OSBPL7, USP15,
DLGAP4, KLHL26, TOR1AIP1, MLEC

Down-regulated or lower (54):
ABHD5, ADAM3A, ANGPT2, APOC4, ARHGAP25, ARPP19, ASAP3, ATXN7L1, AURKA, B3GALT1, BBX, BCL7A, BNC1, BRCA2, C2, CACNB1, CARMIL1, CASP10, CD8B, CDK13, CEP85, CETN2, CHI3L1, CIB2, CITED2,
CPS1, CPS1-IT1, CYB5B, DSCR4, EHD1, ELL, EPHA3, EPRS1, FAM149B1, FBLN1, FOXG1, GHITM, GM2A, HEATR1, HLA-DRA, HNRNPH2, HOOK1, IDH2, KCTD5, KIF14, LAMP5, NMT1, PUM2, RAB27A, RETREG2,
REX1BD, SLC5A6, SOX11, SPX
